Set: GPR151 FBS
Species: Homo sapiens
Database: Enrichr library LINCS L1000 Chem Pert Consensus Sigs
Set type: genes differentially expressed after treatment with a drug or compound
Resource: https://maayanlab.cloud/sigcom-lincs/#/Download

Up-regulated or higher (250):
TFDP2, SACS, COTL1, MED13, MAMLD1, LPP, CSTA, PCP4, TMEM123, MAP3K5, RNASE2, DCXR, PPIP5K2, TGFA, HDAC4, MYO5C, SLK, PERP, ATP2A3, PMP22, PWWP3A, PTBP3, LGALS4, PCNA, AHNAK2,
FTO, CEMIP, IFT20, BSPRY, DIXDC1, TYMS, PCNX4, CPD, CDH16, MCTP1, CRYAB, ERBB2, RAI2, CAMK2N1, CX3CR1, PER2, CTSZ, TMEM135, MAP4K4, RPS4Y1, MBNL1, APOOL, PTGER3, TM4SF1, RTN3,
KLK6, MMP3, DDAH1, XYLT1, CCN2, AMOTL2, TRAP1, HIP1, TNFRSF11B, HSPA1A, CUX1, PIEZO2, CHD1, PIGB, TBL1X, ALDH8A1, TFF2, KIF22, PLCB1, ABCD3, DKK1, LGR4, TMEM14A, TBC1D16, PRKCA,
KCNN2, FST, SMC1A, PDK4, KDELR3, PRUNE2, NMU, PRKACB, SLPI, GALNT12, SERPINE2, ARMCX6, LEPR, CYFIP2, ABCC3, PEG10, AOC1, DNAJB4, CPT1A, BMP2, NAV3, JMJD1C, CCP110, TNNT1, MYOF,
TNC, SH3BP4, PER3, BHMT, CD8A, CYP2E1, SNX1, CRYBG3, MLXIP, KLK10, SGCE, OGT, GNA15, ALDH6A1, SLC1A3, BMP4, GRAMD2B, ADRB2, ANXA1, SORBS2, SUN1, ADAM9, TUFM, ZMIZ1, POP5,
ZNF107, NREP, GREM1, SERPINB2, SPINK5, DEFB1, PLS1, TMEM176B, CALB1, GSR, USP7, PDZD8, FOSL1, CDKN1C, RCBTB1, MSRA, ALDOB, CHST2, GOLM1, BCCIP, TARP, CYP4F3, P4HA2, CES1, STS,
VAMP8, LCN2, ARHGAP32, CCN3, BBOX1, HS3ST1, BCL2L1, MAPT, DCK, STEAP1, LPCAT1, ADAM10, PALLD, CANT1, AOPEP, RRN3, TRAPPC3, GALNT10, ZBTB18, DSP, C4BPB, AZGP1, CTNND1, LACTB2, CDO1,
ETFB, TSPAN6, GAS6, COL4A3, TOM1L1, SLC12A2, NQO1, SPINT2, SERPINB1, RAB11FIP2, KCNK5, KLK11, S100P, GCA, NXF3, CHD9, PRKAR2B, OSBPL3, DOK5, TFF1, IGLL1, EPCAM, LY6D, PRPS1, PLAAT4,
CAVIN1, ALDH3B2, DNAJC6, DPM3, DPP4, UGT8, COL6A3, ARGLU1, VNN1, AHI1, CD55, RAP2B, CDC42EP3, TMT1A, ASS1, RAB11FIP1, SORD, PTGS1, COBL, HMG20B, CLU, EPS8L1, PTP4A2, EFHD1, NDRG1,
ZNF83, RTN1, STK39, MSN, MAL, LYN, CFD, CAV2, PHLDA1, TCN1, TIMM22, THBS4, MLPH, ADIRF, S100A7, ARAP2, RTN4, DHRS2, ID4, LEF1, PBX3, AGR2, WLS, PLAAT3, DNAJC12

Down-regulated or lower (245):
CDCA4, JUNB, LUM, PLXNA2, PDIA6, IFITM1, CEBPB, SRP9, PPIE, ELOVL5, IDH1, KHNYN, FGG, PLN, RPS26, GTF3A, A2M, PROM1, GNAS, PTP4A1, KCMF1, LRRC17, PLIN2, ACP5, DCUN1D4,
CD163, CCL2, CHIC2, GMPR2, NRN1, COPS2, C1S, SLC30A1, MSMB, ERGIC3, BAZ1A, FXYD6, ISG20, MOXD1, MREG, NR4A1, MAPKAPK2, RPN2, PLA2G7, TDP2, S100A8, IDI1, SLC16A1, CD58, BTBD1,
SERPINF1, SDC2, CUL1, HEY1, OXA1L, CD320, CGRRF1, NRGN, EDN3, GYPC, CERK, CCNB1IP1, RNASE1, MMP11, CNDP2, CREBL2, MYH11, CD46, INTS6, RRS1, ASPN, PFN2, ATP5F1C, POPDC3, SRSF7,
SCFD1, HIGD2A, SPRY4, C2CD5, CRABP1, CHRD, OAS1, FCMR, UGP2, TSPYL5, PKIG, ERLIN1, UBA1, MECOM, CD200, DCN, CNNM3, IARS2, LGALS1, IMP3, PDGFRA, CCNB1, MNAT1, EGR3, STRN3,
PSMA6, CRHBP, DNAJC1, LMO3, AMPD3, GJA1, GRIA2, MLH1, CADM1, NGDN, TXNL1, MMP9, TIMM17B, PRMT5, KRT5, RET, FAM162A, HAUS4, HMBOX1, TARBP1, PLA1A, C3, NVL, BST2, PARD3,
MT1E, TNFSF10, MSMO1, TFPI2, VDAC1, APEX1, LRP10, IFIT2, LSP1, CXCL14, BTG2, AP2A2, COL6A2, SEMA3C, RAB15, FN1, LY96, EMC3, EIF3E, KANK1, IFITM3, SLC26A2, COCH, ATF5, CCNG1,
TSPYL2, PABPC4, SAT1, RSAD2, GLRX2, FABP4, IKBKE, SOCS3, MT1F, ACTB, SPARC, ANOS1, PPP2R3C, NRIP1, NOP16, ARHGAP44, IL13RA2, POLR1D, NID1, FXYD3, TIMP1, SOCS1, YME1L1, HEXB, FADS2,
FASTKD5, HGF, TXNDC9, CCL8, COX7A2L, TMEM140, SFRP4, ASCL1, DNAJB9, GPI, FBLN1, NPY1R, DNAJA3, PSMB8, PIP5K1B, CYB5A, CXCL10, ZFP36L2, IFIT1, GEM, SFTPD, CD74, SPARCL1, CD48, IL32,
PSMD7, SRPRA, TMEM204, ID3, SLCO3A1, MAPK6, SRP54, RFTN1, TGFBI, CS, NGRN, DKK3, MLLT11, SLC20A1, USP10, NR3C1, CALML5, G3BP1, ACAT2, SQOR, RPL14, CD34, HLA-B, IFI27, TNIP1,
SMYD2, SEMA4C, EIF2S3, SMPDL3A, BANP, APOD, SH3BGRL, IGF1, IFI6, UPK1B, LMO4, NFKBIA, NPM1, TAP1, LAMC1, SERPINA3, DDOST, PSMB5, CFB, PCK2
